# MGS710 Murine age10wk heart angiotensin2 treated catheterization v sham catheterization E-TIGR-121

Organism: Mus musculus
Source: Enrichr library SysMyo Muscle Gene Sets
Set type: genes differentially expressed in disease samples or models against controls
Resource: http://sys-myo.rhcloud.com/

Down-regulated or lower (80):
Ethe1, Msrb2, Plxdc1, Abcg8, Oxld1, Dmac2l, H2az2, Gas1, Rtn2, Ndufb7, Tmc6, Nit1, Gstk1, Gm6419, Aplnr, Acyp1, Thrsp, Cyp27a1, Gstt2, NCBP2-AS2, Klhl4, 2310061I04Rik, Adipor1, Chek2, Dgka,
Nfu1, Ehmt1, Cmtm8, Islr, Cmbl, Lgals1, Vtn, Tmem126a, Nicn1, H2-Aa, Sdhb, L3hypdh, Trappc2b, Mmp11, Cd300lg, Prune2, Mrpl49, Cdkn1c, Ntaq1, Arf5, Slc25a19, Klhdc1, Tspan13, Qrsl1, Cdkal1,
Dhrs1, C1qtnf9, Slc66a3, Filip1, Pacs2, BC028528, Asb10, Mapk8ip3, Ndufs8, Tmod4, C1qtnf2, Fars2, Csf1r, Fitm1, Alkbh7, Ndufs4, Fhod1, Josd2, Atg10, Gpx7, Wdr83os, Etfrf1, Inca1, Cox7a1, Rab24,
Mcee, Prdx3, Tspyl3, Ndufaf2, H2-Eb1

Study: E-TIGR-121
